Cepharanthine_NCI-H1792
Homo sapiens, Harmonizome dataset Tahoe Therapeutics Tahoe 100M Perturbation Atlas

Cepharanthine perturbation in NCI-H1792 cell line (Tahoe Therapeutics)

Set type: drug perturbation
Association: gene-drug perturbation associations by differential expression of gene following drug perturbation
Measurement: gene expression by RNA-seq

Increased expression (100):
- FTH1 (ferritin heavy chain 1)
- FN1 (fibronectin 1)
- AKAP12 (A-kinase anchoring protein 12)
- ITPR1 (inositol 1,4,5-trisphosphate receptor type 1)
- GRB10 (growth factor receptor bound protein 10)
- VEGFA (vascular endothelial growth factor A)
- NAV2 (neuron navigator 2)
- COL7A1 (collagen type VII alpha 1 chain)
- SMAD3 (SMAD family member 3)
- IGFBP3 (insulin like growth factor binding protein 3)
- ADM (adrenomedullin)
- FAM20C (FAM20C golgi associated secretory pathway kinase)
- ZEB2 (zinc finger E-box binding homeobox 2)
- LOXL2 (lysyl oxidase like 2)
- ABTB2 (ankyrin repeat and BTB domain containing 2)
- ADAMTS14 (ADAM metallopeptidase with thrombospondin type 1 motif 14)
- DOCK5 (dedicator of cytokinesis 5)
- ABCA1 (ATP binding cassette subfamily A member 1)
- TMSB4X (thymosin beta 4 X-linked)
- NHS (NHS actin remodeling regulator)
- SLC6A6 (solute carrier family 6 member 6)
- MYC (MYC proto-oncogene, bHLH transcription factor)
- BHLHE40 (basic helix-loop-helix family member e40)
- PMEPA1 (prostate transmembrane protein, androgen induced 1)
- RNF213 (ring finger protein 213)
- NCOR2 (nuclear receptor corepressor 2)
- TRIO (trio Rho guanine nucleotide exchange factor)
- HIVEP2 (HIVEP zinc finger 2)
- CEP250 (centrosomal protein 250)
- PFKP (phosphofructokinase, platelet)
- PDGFA (platelet derived growth factor subunit A)
- EHBP1L1 (EH domain binding protein 1 like 1)
- PPP1R15A (protein phosphatase 1 regulatory subunit 15A)
- CNOT12 (CCR4-NOT transcription complex subunit 12)
- MLPH (melanophilin)
- PLEC (plectin)
- ANKRD28 (ankyrin repeat domain 28)
- BACE2 (beta-secretase 2)
- PFKFB3 (6-phosphofructo-2-kinase/fructose-2,6-biphosphatase 3)
- SEPTIN9 (septin 9)
- TNS1 (tensin 1)
- ANGPTL4 (angiopoietin like 4)
- KCNMA1 (potassium calcium-activated channel subfamily M alpha 1)
- LHFPL2 (LHFPL tetraspan subfamily member 2)
- ZNF469 (zinc finger protein 469)
- AMPD3 (adenosine monophosphate deaminase 3)
- PITPNC1 (phosphatidylinositol transfer protein cytoplasmic 1)
- ESYT2 (extended synaptotagmin 2)
- PPFIA4 (PPFI scaffold protein A4)
- NFATC2 (nuclear factor of activated T cells 2)
- DIP2C (DIP2 acetate--CoA ligase C (putative))
- ITPR3 (inositol 1,4,5-trisphosphate receptor type 3)
- NFKBIA (NFKB inhibitor alpha)
- SEMA4B (semaphorin 4B)
- SRRM2 (serine/arginine repetitive matrix 2)
- EEF2 (eukaryotic translation elongation factor 2)
- IGF1R (insulin like growth factor 1 receptor)
- GBE1 (1,4-alpha-glucan branching enzyme 1)
- PALM2AKAP2 (PALM2 and AKAP2 fusion)
- MNMIP1 (manchette microtubule inner protein 1)
- PLEKHA4 (pleckstrin homology domain containing A4)
- C1D (C1D nuclear receptor corepressor)
- HIPK2 (homeodomain interacting protein kinase 2)
- JUN (Jun proto-oncogene, AP-1 transcription factor subunit)
- PKP1 (plakophilin 1)
- ARHGAP5 (Rho GTPase activating protein 5)
- MMP2 (matrix metallopeptidase 2)
- FAM13A (family with sequence similarity 13 member A)
- IRAK2 (interleukin 1 receptor associated kinase 2)
- TGFB1 (transforming growth factor beta 1)
- SVIL (supervillin)
- SFTPA2 (surfactant protein A2)
- CA12 (carbonic anhydrase 12)
- RND3 (Rho family GTPase 3)
- CNIH3 (cornichon family AMPA receptor auxiliary protein 3)
- CALCOCO1 (calcium binding and coiled-coil domain 1)
- SHB (SH2 domain containing adaptor protein B)
- HLA-B (major histocompatibility complex, class I, B)
- PYGL (glycogen phosphorylase L)
- SIK3 (SIK family kinase 3)
- RNF144A (ring finger protein 144A)
- COL27A1 (collagen type XXVII alpha 1 chain)
- CAMK1D (calcium/calmodulin dependent protein kinase ID)
- RHBDF2 (rhomboid 5 homolog 2)
- CEMIP (cell migration inducing hyaluronidase 1)
- EZR (ezrin)
- SPIRE1 (spire type actin nucleation factor 1)
- NPC1 (NPC intracellular cholesterol transporter 1)
- TMOD1 (tropomodulin 1)
- FLNA (filamin A)
- STRA6 (signaling receptor and transporter of retinol STRA6)
- ATP2B1 (ATPase plasma membrane Ca2+ transporting 1)
- MYH9 (myosin heavy chain 9)
- KIRREL1 (kirre like nephrin family adhesion molecule 1)
- FAM219A (family with sequence similarity 219 member A)
- MAGI2 (membrane associated guanylate kinase, WW and PDZ domain containing 2)
- NDRG1 (N-myc downstream regulated 1)
- CLMN (calmin)
- STX1A (syntaxin 1A)
- RFFL (ring finger and FYVE like domain containing E3 ubiquitin protein ligase)

Decreased expression (100):
HSP90B1, NAMPT, HSPA5, PDE4D, RBM39, USP34, RBMS3, TFPI2, RICTOR, DPYD, FNDC3B, VIM, CXCL8, GOLGA4, GAPDH, HIF1A, PTMA, NCOA7, CANX, TAS2R14, NRG1, S100A6, GPC6, ERO1A, TFPI,
CD44, BIRC6, PCBP2, LMAN1, RAB1A, PDIA3, SDK1, KDM3A, SRGAP1, NUMB, TMSB10, SBF2, NF1, PTGS2, VMP1, JMJD1C, NAP1L1, RPLP1, CSGALNACT1, RIOK3, RPL34, PARD3, ZNF292, SEC31A, FUT8,
HSP90AB1, VRK2, TMEM263, ELL2, STC1, STAT1, PHLDA1, ITGB1, ACTR2, CD55, PABPC1, RPS24, DLG1, ASH1L, NIPBL, EHBP1, VCL, PRRC2C, IFIH1, ARID4B, ZSWIM6, ENO1, COG5, DIAPH2, RPS2,
RPS21, RBPJ, EIF1, SERPINE2, SP100, EXOC4, ZNF609, SAMD9, IL6ST, IMMP2L, COXFA4L3, MBD5, AGAP1, DST, ANKIB1, PID1, RPLP0, KMT2C, SLC38A1, TAF1D, ATP1B1, ERRFI1, FTL, AP3B1, KYNU
